# Chlorhexidine (diacetate)_NCI-H1792

Organism: Homo sapiens
Source: Harmonizome dataset Tahoe Therapeutics Tahoe 100M Perturbation Atlas
Set type: drug perturbation
Association: gene-drug perturbation associations by differential expression of gene following drug perturbation
Measurement: gene expression by RNA-seq

Chlorhexidine (diacetate) perturbation in NCI-H1792 cell line (Tahoe Therapeutics)

Increased expression (100):
- EFNA5 (ephrin A5)
- NAMPT (nicotinamide phosphoribosyltransferase)
- DOCK5 (dedicator of cytokinesis 5)
- PCBP2 (poly(rC) binding protein 2)
- RBMS3 (RNA binding motif single stranded interacting protein 3)
- KDM2A (lysine demethylase 2A)
- FAM13A (family with sequence similarity 13 member A)
- HNRNPA1 (heterogeneous nuclear ribonucleoprotein A1)
- NAV2 (neuron navigator 2)
- SIK3 (SIK family kinase 3)
- SERPINE2 (serpin family E member 2)
- USP34 (ubiquitin specific peptidase 34)
- SIPA1L1 (signal induced proliferation associated 1 like 1)
- HIVEP2 (HIVEP zinc finger 2)
- RERE (arginine-glutamic acid dipeptide repeats)
- ZEB2 (zinc finger E-box binding homeobox 2)
- NR3C1 (nuclear receptor subfamily 3 group C member 1)
- ATF7 (activating transcription factor 7)
- ETV6 (ETS variant transcription factor 6)
- ZNRF1 (zinc and ring finger 1)
- LRRC8C (leucine rich repeat containing 8 VRAC subunit C)
- RUNX2 (RUNX family transcription factor 2)
- FLNB (filamin B)
- MEF2A (myocyte enhancer factor 2A)
- RAB8B (RAB8B, member RAS oncogene family)
- BACE2 (beta-secretase 2)
- ADD3 (adducin 3)
- CEMIP (cell migration inducing hyaluronidase 1)
- BASP1 (brain abundant membrane attached signal protein 1)
- FNDC3B (fibronectin type III domain containing 3B)
- SRGAP1 (SLIT-ROBO Rho GTPase activating protein 1)
- RAB27B (RAB27B, member RAS oncogene family)
- DPYD (dihydropyrimidine dehydrogenase)
- PIAS2 (protein inhibitor of activated STAT 2)
- CAMK1D (calcium/calmodulin dependent protein kinase ID)
- EGFR (epidermal growth factor receptor)
- MYO1B (myosin IB)
- SMAD3 (SMAD family member 3)
- TRIO (trio Rho guanine nucleotide exchange factor)
- ZNF292 (zinc finger protein 292)
- B2M (beta-2-microglobulin)
- FHIP1A (FHF complex subunit HOOK interacting protein 1A)
- RUNX1 (RUNX family transcription factor 1)
- PTPN12 (protein tyrosine phosphatase non-receptor type 12)
- AKAP13 (A-kinase anchoring protein 13)
- FANCL (FA complementation group L)
- YEATS2 (YEATS domain containing 2)
- SDK1 (sidekick cell adhesion molecule 1)
- UBA6 (ubiquitin like modifier activating enzyme 6)
- SOD2 (superoxide dismutase 2)
- P4HB (prolyl 4-hydroxylase subunit beta)
- PARP8 (poly(ADP-ribose) polymerase family member 8)
- NGLY1 (N-glycanase 1)
- P4HA1 (prolyl 4-hydroxylase subunit alpha 1)
- ANKRD36 (ankyrin repeat domain 36)
- CCNY (cyclin Y)
- RPS12 (ribosomal protein S12)
- KDM6A (lysine demethylase 6A)
- BMAL2 (basic helix-loop-helix ARNT like 2)
- VEGFC (vascular endothelial growth factor C)
- ATP13A3 (ATPase 13A3)
- MLLT10 (MLLT10 histone lysine methyltransferase DOT1L cofactor)
- ERO1A (endoplasmic reticulum oxidoreductase 1 alpha)
- KANSL1 (KAT8 regulatory NSL complex subunit 1)
- PABPC1 (poly(A) binding protein cytoplasmic 1)
- PITPNC1 (phosphatidylinositol transfer protein cytoplasmic 1)
- MCC (MCC regulator of Wnt signaling pathway)
- NBAS (NBAS subunit of NRZ tethering complex)
- ZMYND8 (zinc finger MYND-type containing 8)
- MAP3K5 (mitogen-activated protein kinase kinase kinase 5)
- ARRDC3 (arrestin domain containing 3)
- KYNU (kynureninase)
- MAP2K1 (mitogen-activated protein kinase kinase 1)
- PTBP2 (polypyrimidine tract binding protein 2)
- ITCH (itchy E3 ubiquitin protein ligase)
- PLOD2 (procollagen-lysine,2-oxoglutarate 5-dioxygenase 2)
- PYGL (glycogen phosphorylase L)
- PID1 (phosphotyrosine interaction domain containing 1)
- ENO2 (enolase 2)
- DAB2 (DAB adaptor protein 2)
- PICALM (phosphatidylinositol binding clathrin assembly protein)
- MMAB (metabolism of cobalamin associated B)
- GALNT18 (polypeptide N-acetylgalactosaminyltransferase 18)
- ASAP1 (ArfGAP with SH3 domain, ankyrin repeat and PH domain 1)
- FRMD4A (FERM domain containing 4A)
- PTEN (phosphatase and tensin homolog)
- RASSF8 (Ras association domain family member 8)
- RPL37A (ribosomal protein L37a)
- AOPEP (aminopeptidase O (putative))
- PDK3 (pyruvate dehydrogenase kinase 3)
- GALNT1 (polypeptide N-acetylgalactosaminyltransferase 1)
- CTNNBL1 (catenin beta like 1)
- VEGFA (vascular endothelial growth factor A)
- GRB10 (growth factor receptor bound protein 10)
- IGFBP3 (insulin like growth factor binding protein 3)
- HIF1A (hypoxia inducible factor 1 subunit alpha)
- ARHGAP42 (Rho GTPase activating protein 42)
- BNIP3 (BCL2 interacting protein 3)
- MAML3 (mastermind like transcriptional coactivator 3)
- TLR2 (toll like receptor 2)

Decreased expression (100):
- FN1 (fibronectin 1)
- HSP90B1 (heat shock protein 90 beta family member 1)
- HSPA5 (heat shock protein family A (Hsp70) member 5)
- GAPDH (glyceraldehyde-3-phosphate dehydrogenase)
- CDH13 (cadherin 13)
- NCOA7 (nuclear receptor coactivator 7)
- CD44 (CD44 molecule (IN blood group))
- IER3 (immediate early response 3)
- LMAN1 (lectin, mannose binding 1)
- DDIT3 (DNA damage inducible transcript 3)
- VCL (vinculin)
- AHNAK (AHNAK nucleoprotein)
- SCD (stearoyl-CoA desaturase)
- TMSB4X (thymosin beta 4 X-linked)
- EGR1 (early growth response 1)
- TNNC1 (troponin C1, slow skeletal and cardiac type)
- MAP1B (microtubule associated protein 1B)
- AKAP12 (A-kinase anchoring protein 12)
- CXCL8 (C-X-C motif chemokine ligand 8)
- CANX (calnexin)
- FTL (ferritin light chain)
- FTH1 (ferritin heavy chain 1)
- SQSTM1 (sequestosome 1)
- RPLP1 (ribosomal protein lateral stalk subunit P1)
- CD55 (CD55 molecule (Cromer blood group))
- PTMA (prothymosin alpha)
- ABCA1 (ATP binding cassette subfamily A member 1)
- PSD3 (pleckstrin and Sec7 domain containing 3)
- YWHAZ (tyrosine 3-monooxygenase/tryptophan 5-monooxygenase activation protein zeta)
- MYC (MYC proto-oncogene, bHLH transcription factor)
- RABGEF1 (RAB guanine nucleotide exchange factor 1)
- ERRFI1 (ERBB receptor feedback inhibitor 1)
- LRMDA (leucine rich melanocyte differentiation associated)
- PKM (pyruvate kinase M1/2)
- SLC38A1 (solute carrier family 38 member 1)
- RBM39 (RNA binding motif protein 39)
- TAS2R14 (taste 2 receptor member 14)
- DYNC1H1 (dynein cytoplasmic 1 heavy chain 1)
- JUN (Jun proto-oncogene, AP-1 transcription factor subunit)
- PDIA3 (protein disulfide isomerase family A member 3)
- SYT1 (synaptotagmin 1)
- BZW1 (basic leucine zipper and W2 domains 1)
- NFE2L2 (NFE2 like bZIP transcription factor 2)
- GNAS (GNAS complex locus)
- ZSWIM6 (zinc finger SWIM-type containing 6)
- GPC6 (glypican 6)
- TMEM263 (transmembrane protein 263)
- ABL2 (ABL proto-oncogene 2, non-receptor tyrosine kinase)
- SAMD9 (sterile alpha motif domain containing 9)
- H1-0 (H1.0 linker histone)
- HSPD1 (heat shock protein family D (Hsp60) member 1)
- PTGS2 (prostaglandin-endoperoxide synthase 2)
- PARP14 (poly(ADP-ribose) polymerase family member 14)
- HDLBP (high density lipoprotein binding protein)
- LTBP1 (latent transforming growth factor beta binding protein 1)
- RAB7A (RAB7A, member RAS oncogene family)
- MARCKS (myristoylated alanine rich protein kinase C substrate)
- SOS1 (SOS Ras/Rac guanine nucleotide exchange factor 1)
- RAP1B (RAP1B, member of RAS oncogene family)
- BTG1 (BTG anti-proliferation factor 1)
- CREB5 (cAMP responsive element binding protein 5)
- RRBP1 (ribosome binding protein 1)
- BHLHE40 (basic helix-loop-helix family member e40)
- PALM2AKAP2 (PALM2 and AKAP2 fusion)
- EZR (ezrin)
- VIM (vimentin)
- ITGB1 (integrin subunit beta 1)
- EIF1 (eukaryotic translation initiation factor 1)
- MORF4L2 (mortality factor 4 like 2)
- ACBD3 (acyl-CoA binding domain containing 3)
- LOC102724023 (glutamine amidotransferase class 1 domain containing 3B)
- SPRED2 (sprouty related EVH1 domain containing 2)
- NPC1 (NPC intracellular cholesterol transporter 1)
- GLIPR1 (GLI pathogenesis related 1)
- GLS2 (glutaminase 2)
- PNRC1 (proline rich nuclear receptor coactivator 1)
- RPS24 (ribosomal protein S24)
- TPM4 (tropomyosin 4)
- AADAC (arylacetamide deacetylase)
- TBC1D8 (TBC1 domain family member 8)
- APLP2 (amyloid beta precursor like protein 2)
- ZNF804A (zinc finger protein 804A)
- RPL4 (ribosomal protein L4)
- IFI16 (interferon gamma inducible protein 16)
- LOC112694756 (uncharaterized LOC112694756)
- ELL2 (elongation factor for RNA polymerase II 2)
- ACTG1 (actin gamma 1)
- TOP1 (DNA topoisomerase I)
- COL12A1 (collagen type XII alpha 1 chain)
- EIF3A (eukaryotic translation initiation factor 3 subunit A)
- HSP90AA1 (heat shock protein 90 alpha family class A member 1)
- STAT1 (signal transducer and activator of transcription 1)
- LOXL2 (lysyl oxidase like 2)
- GOLGB1 (golgin B1)
- SEC24D (SEC24 homolog D, COPII component)
- P4HA2 (prolyl 4-hydroxylase subunit alpha 2)
- PJA2 (praja ring finger ubiquitin ligase 2)
- HBP1 (HMG-box transcription factor 1)
- GRIK5 (glutamate ionotropic receptor kainate type subunit 5)
- CALU (calumenin)
